Organism: Homo sapiens
Source: Harmonizome dataset Tahoe Therapeutics Tahoe 100M Perturbation Atlas
Set type: drug perturbation
Association: gene-drug perturbation associations by differential expression of gene following drug perturbation
Measurement: gene expression by RNA-seq

Increased expression (100):
- MYH9 (myosin heavy chain 9)
- GBE1 (1,4-alpha-glucan branching enzyme 1)
- FLNA (filamin A)
- HIVEP2 (HIVEP zinc finger 2)
- ANKRD36 (ankyrin repeat domain 36)
- GOLGB1 (golgin B1)
- PCBP2 (poly(rC) binding protein 2)
- ZNF638 (zinc finger protein 638)
- TTC3 (tetratricopeptide repeat domain 3)
- HNRNPH1 (heterogeneous nuclear ribonucleoprotein H1)
- SPTAN1 (spectrin alpha, non-erythrocytic 1)
- NPM1 (nucleophosmin 1)
- SFPQ (splicing factor proline and glutamine rich)
- LUC7L3 (LUC7 like 3 pre-mRNA splicing factor)
- EEF2 (eukaryotic translation elongation factor 2)
- PCSK5 (proprotein convertase subtilisin/kexin type 5)
- PPP1R15A (protein phosphatase 1 regulatory subunit 15A)
- PDE4D (phosphodiesterase 4D)
- CTNNA1 (catenin alpha 1)
- INTS6 (integrator complex subunit 6)
- PRRC2C (proline rich coiled-coil 2C)
- PTMA (prothymosin alpha)
- RERE (arginine-glutamic acid dipeptide repeats)
- SRRM2 (serine/arginine repetitive matrix 2)
- HSP90B1 (heat shock protein 90 beta family member 1)
- USP9X (ubiquitin specific peptidase 9 X-linked)
- PLEC (plectin)
- HSP90AB1 (heat shock protein 90 alpha family class B member 1)
- RNF213 (ring finger protein 213)
- CDK5RAP2 (CDK5 regulatory subunit associated protein 2)
- LAMB3 (laminin subunit beta 3)
- SMAD3 (SMAD family member 3)
- DYNC1H1 (dynein cytoplasmic 1 heavy chain 1)
- MPRIP (myosin phosphatase Rho interacting protein)
- EXT1 (exostosin glycosyltransferase 1)
- CTBP2 (C-terminal binding protein 2)
- DIAPH1 (diaphanous related formin 1)
- TJP1 (tight junction protein 1)
- HELZ (helicase with zinc finger)
- CRIM1 (cysteine rich transmembrane BMP regulator 1)
- DNAJC5 (DnaJ heat shock protein family (Hsp40) member C5)
- TAF15 (TATA-box binding protein associated factor 15)
- KDM6A (lysine demethylase 6A)
- VIM (vimentin)
- YWHAG (tyrosine 3-monooxygenase/tryptophan 5-monooxygenase activation protein gamma)
- AKAP9 (A-kinase anchoring protein 9)
- TMF1 (TATA element modulatory factor 1)
- ATXN1 (ataxin 1)
- EZR (ezrin)
- DNAJA1 (DnaJ heat shock protein family (Hsp40) member A1)
- TRIO (trio Rho guanine nucleotide exchange factor)
- RCOR1 (REST corepressor 1)
- PAX8 (paired box 8)
- FNDC3B (fibronectin type III domain containing 3B)
- EEF1A1 (eukaryotic translation elongation factor 1 alpha 1)
- EIF5 (eukaryotic translation initiation factor 5)
- SMG1 (SMG1 nonsense mediated mRNA decay associated PI3K related kinase)
- VEGFA (vascular endothelial growth factor A)
- SFTPA2 (surfactant protein A2)
- RUNX1 (RUNX family transcription factor 1)
- HNRNPU (heterogeneous nuclear ribonucleoprotein U)
- NDRG1 (N-myc downstream regulated 1)
- WWOX (WW domain containing oxidoreductase)
- NCEH1 (neutral cholesterol ester hydrolase 1)
- ECPAS (Ecm29 proteasome adaptor and scaffold)
- CD55 (CD55 molecule (Cromer blood group))
- TMTC2 (transmembrane O-mannosyltransferase targeting cadherins 2)
- SMC1A (structural maintenance of chromosomes 1A)
- MED13 (mediator complex subunit 13)
- RBM39 (RNA binding motif protein 39)
- CKAP5 (cytoskeleton associated protein 5)
- ENO2 (enolase 2)
- MT2A (metallothionein 2A)
- ANXA11 (annexin A11)
- RBM5 (RNA binding motif protein 5)
- UBR4 (ubiquitin protein ligase E3 component n-recognin 4)
- NEDD4L (NEDD4 like E3 ubiquitin protein ligase)
- ZFC3H1 (zinc finger C3H1-type containing)
- AKAP12 (A-kinase anchoring protein 12)
- PGM3 (phosphoglucomutase 3)
- HUWE1 (HECT, UBA and WWE domain containing E3 ubiquitin protein ligase 1)
- ADARB1 (adenosine deaminase RNA specific B1)
- HNRNPA2B1 (heterogeneous nuclear ribonucleoprotein A2/B1)
- PPFIBP1 (PPFIB scaffold protein 1)
- APLP2 (amyloid beta precursor like protein 2)
- COPA (coat protein complex I subunit alpha)
- COG6 (component of oligomeric golgi complex 6)
- BBS9 (Bardet-Biedl syndrome 9)
- KIF5B (kinesin family member 5B)
- MYEOV (myeloma overexpressed)
- SLC38A2 (solute carrier family 38 member 2)
- RPL37A (ribosomal protein L37a)
- EFNA5 (ephrin A5)
- PCM1 (pericentriolar material 1)
- RPS29 (ribosomal protein S29)
- SHB (SH2 domain containing adaptor protein B)
- ITPR3 (inositol 1,4,5-trisphosphate receptor type 3)
- HSP90AA1 (heat shock protein 90 alpha family class A member 1)
- SMC4 (structural maintenance of chromosomes 4)
- OFD1 (OFD1 centriole and centriolar satellite protein)

Decreased expression (100):
GAPDH, DCBLD2, HSPA5, UBE2E2, LOC112694756, RHEX, RPLP0, ACTG1, LDHA, ANKRD10, AHNAK, BICD1, SIPA1L3, DLC1, LPP, KRT7, TPM4, GNAS, ANXA2, LIMCH1, VCAN, VCL, RPL32, HMGA2, TPT1,
RBMS3, HMGA1, RPL19, TMSB10, SRGAP1, IGFBP3, TMSB4X, TUBB, KRT19, PHLDB2, S100A6, CD44, PCED1B, NPEPPS, PPP2CA, UBE2D2, EREG, ARL6IP1, F3, FTL, FBXL2, ALCAM, U2SURP, TUBA1B, GNB1,
RAB7A, NUCKS1, CAPN2, BRIP1, RPS5, ZNF292, DPP4, ERO1A, TAS2R14, FIGN, S100A10, PFN1, CREB5, NDUFAF2, RFC3, DSCAML1, DSG2, FRAS1, MAML2, LAMC2, SPINT2, MKLN1, S100A4, CAPNS1, NF1,
PABPC1, PARD3, COTL1, LRRFIP1, MAP4, SEPTIN10, RSL1D1, SLC25A36, EMP1, RPL34, CCND1, ARF1, TNFRSF10B, SBF2, NUFIP2, ATG7, ZBTB20, CLDN1, CDCP1, WDR45B, MINDY2, GNPDA1, YWHAE, KRT18, PPDPF

Set: Fluvoxamine (maleate)_HEC-1-A
Fluvoxamine (maleate) perturbation in HEC-1-A cell line (Tahoe Therapeutics)
